PRKCI knockdown 96h A375
Homo sapiens, Enrichr library L1000 Kinase and GPCR Perturbations

Set type: genes differentially expressed after knockdown, knockout, mutation or overexpression of the named gene
Resource: https://clue.io/

Up-regulated or higher (300):
SNTB2, MSTN, GREM2, ADORA1, TGFA, UPK2, KCTD13, HPS1, STMN4, TBC1D22B, GNAT3, SEMA4F, RUNX2, GK3, SLC18A3, VENTXP1, NOS1, PHF20L1, SH3BP2, ABCC5, SLC4A5, USP11, B3GAT3, MYLK, ACOX1,
AKAP1, CRYBB3, PRDM16, ZNF589, TEX15, RAB30, SLC12A4, ACTL7B, CYP2C9, ZNF280B, CEP350, LOC282997, RAPSN, RRN3P1, ANKMY1, SLC10A1, DMTN, NR1I2, ZNF556, GJB3, EPHA7, NT5M, AANAT, HTR2C, NR2C1,
GNRH1, PKP3, MELTF, CFDP1, KCNQ3, CARS1, CDK5R1, SLC9A3, KRT33B, MYH7B, PSG11, TRGV5, ABCB11, NISCH, PTPN11, PCDHGC3, PDCD6, PPP4R2, NRG2, EDN2, KCNAB3, SH2D3C, XIAP, ATP13A1, IMPG1,
CHRNE, BECN1, IL1B, NEUROG1, FRMD8, CRIP1, KIR2DL2, SLC7A9, ZNF440, PPP4R4, PINK1, MST1L, OR7C1, LRRC3, MAP2K2, PAX3, LCAT, IL1A, TRIM58, CPN1, FOXL1, CFAP74, LOC100131510, H3C1, BTN2A1,
LSR, LRRC41, HBQ1, INPP4A, APBA3, FN3K, RXFP3, MYH15, TBX10, WNT1, FOXD3, AIMP2, KRT9, STAU1, ZZEF1, MOS, CHMP4A, ST3GAL2, EDA, SUGP1, ZNF419, BIN3, EFNB3, MYT1, NFE2L2,
ABCC9, RIC3, RNFT1, SYNM, CDK2, HRH2, VPS53, USP22, NIT1, UBR2, TH, FCGR1A, SNTB1, CTAGE11P, CRYBA4, SPEF1, APC2, PPP2CB, IKBKE, PSMB4, ZNF614, ST8SIA5, MED16, MON2, RAB11FIP3,
GYPB, SYN3, STK17A, RIPK2, NPVF, DIAPH2-AS1, MEAK7, ZNF44, RFX1, DRICH1, ARFIP2, COL19A1, AVPR1A, PRMT8, MTUS2, PLCG1, BACH1, GRIP1, PP14571, GDAP1, CHST5, CYP2R1, TEX13A, H2AP, BAG5,
MAP7, UBR5, SPACA9, FER1L4, TTC21B, KIR3DL3, ADAM18, OTUD4, ZNF451, FBXW10B, AHI1, ARFGEF2, EPB42, BTNL3, LOXL3, SGSH, H2BC15, SCAND2P, KCNIP2, NF1, TSNAXIP1, KCNJ14, MRPS22, KRT37, IL17B,
DNAH6, CYP3A43, LOC100287483, RLBP1, TKFC, WRNIP1, C2CD2, FLJ21369, CCDC88C, TBC1D30, USP21, CCNL2, DLC1, ALPI, ZNF460, PCDHGA1, MAPK4, HOXA6, SLC25A14, SARDH, CDX4, TTC13, MBTD1, RAB3GAP2, GSTA3,
ERC1, BCAN, DRD3, CYP2B6, COQ6, GDF11, XYLB, FRAS1, USP34, ERICH1, NHERF4, GAD2, H3-4, COPB2, ZNF839, GLYAT, ACSL6, LPAL2, LMX1B, ELP6, SLC35H1, ZCWPW1, CDK16, ZNF335, BIN3-IT1,
KCNH4, USP9X, MYL4, ANKLE2, LINC00260, LPAR4, KRT36, GCGR, RRAGB, ZBTB43, TRA2A, NKX2-5, COX6A1, NEIL1, MEP1B, PEX16, KIR2DL5A, CCDC40, PRKAB2, PRKCQ, OLIG2, MMP16, MTMR9, LY6G6E, OGFOD2,
ZNF75D, FLJ20712, NEUROD2, POLD4, ASTN1, CADM3, NACA, YWHAZ, LAMA1, CDK20, CAPN10, SHMT1, CFAP44, GALR1, BRSK2, SUPT7L, ITGA9, TRPM3, NPPC, DCAF13, ZER1, DDX42, MASP2, ADCY6, CDK7

Down-regulated or lower (300):
RPS13, VPS50, TAS2R14, PURG, CLN3, ZNF174, FEV, FOXP3, THOC5, METTL13, USP49, RCE1, RAB31, RPS2, MRPS34, RPLP1, S100A5, PLA2G3, MIR600HG, OR7E24, KRT35, LOC51145, DSCC1, WDR62, RPS23,
MAN1A2, KIAA0408, CCDC134, TIMELESS, NET1, CRYGB, KSR1, TAS2R7, RAD51, LGALS8, RPL32, TRIM17, CNOT6, KCTD2, RRP8, CIAO3, CARD9, ZNF613, KDM4D, SMG7, EXOC6B, KIAA0509, KRTAP9-9, STAMBP, OPRM1,
PAPPA2, TACR1, ARHGAP35, PCDH11X, PSME3IP1, RPL21, POLDIP3, P2RX2, CDK5R2, KIAA0319, RPL41, RPL37, CNKSR2, TCF20, PLCB2, MAP1A, POLG, C9ORF38, GMNN, MYOZ3, TAS2R4, KNL1, HOXD3, TBX4, FLJ11710,
TNNI3K, PYGO1, VN1R1, SPAM1, HOXB3, TOM1, FRMPD4, PCBD1, ITGB1, SPART, LDHB, SNX29P2, RBMY2FP, RPS18, ZNF358, CDY1, SPSB3, FKBP6, STARD8, PPIL2, ASIP, GPR135, PPARA, LRAT, CLTA,
GABRR2, MYCNOS, KIF24, MTHFD2, PRAMEF11, ABCF2, IFNA2, EHMT2, TBC1D22A, C2CD5, SMAD9, TEX41, SLCO5A1, SIK2, SZRD1, NDUFAF5, TNN, HGC6.3, ZNF253, ATP6V0C, C13ORF41, ZBTB3, VAC14, TFAP4, RPL18,
ATOH1, SPACA1, OR2J2, FAM50B, SLC19A4P, EIF4EBP1, RIN3, ORC3, GPR132, LMTK1, CREB3L1, MAP7D3, PGAM2, HCN4, F2RL3, FOXN1, ZNF41, ARHGAP24, PMCHL1, ADAMTSL4, RXRA, OR7A5, BRD3OS, TMEM8B, RNF40,
RPS27, LRRC20, ZNF442, CTDSPL, OR2F2, TRPM1, S100A4, RBMS2, CASP2, UCP1, TM9SF2, MYO10, SLC25A30, TMEM109, PDE6A, ABCD2, BTC, PRKCE, ASB4, TMSB4Y, GPX5, NAGA, VIM, SIGLEC8, OR1E1,
GNAI2, MBNL1, IFNA5, RPL27, AGFG2, ESRRB, TCP10L3, KNOP1, TXNRD2, RPS29, FARS2, RUVBL1, ADAM29, FAM86C1P, KIF25-AS1, VPS39, ST8SIA3, GLOD4, RABEP2, SMARCA2, OXA1L, QPCTL, MAGEB3, SGCD, TNFSF12,
PHTF2, LRP3, OR7A10, CBFA2T2, DCTPP1, TMEM39B, RPS4Y1, TSKU, ZFP37, MAPK1IP1L, TBR1, ROS1, MYEF2, ZNF157, NUP93, PIK3R4, DMC1, TOP3A, KRTAP1-3, MAML3, CIITA, BRD7P3, GLI1, NIPSNAP1, MMP27,
CENPO, HCFC1, EHMT1, RPL12, MBL1P, AKIRIN2-AS1, KCNH6, UMPS, ANKRD26, ATF7, UCP3, TDRKH, HTR1D, SLCO1A2, RPLP0, RNF17, CHRNB4, RPS15A, UNC93B1, BCL2, KLHL22, RASAL2, PVT1, KALRN, DHX57,
TRPC6, MMP2, CYP7B1, SMIM2, SELPLG, CACNG5, SLC35C1, PES1, S100A6, NAA60, RPN1, OCLM, LRCH4, TPSD1, RPS12, B4GALT7, F10, ZBP1, QRICH1, ITGB5, MRTFA, FAM110D, LOC80054, CPSF4, ZNF574,
METTL2B, TBL1Y, UBE2L3, ZFP64, EIF3F, SP3P, RPL7A, RPS3A, ADRA2C, CLSPN, MYO3A, NR2F6, INPP5B, RPSA, GPR25, ADCY2, FASLG, CIAPIN1, UBAP2L, ICMT, BAZ1B, DNPEP, CMKLR1, SOX2, ETV7
